Organism: Homo sapiens
Source: Enrichr library LINCS L1000 Chem Pert
Set type: genes differentially expressed after treatment with a drug or compound
Resource: https://clue.io/

Up-regulated or higher (67):
- ABCC5 (ATP binding cassette subfamily C member 5)
- APEH (acylaminoacyl-peptide hydrolase)
- ARHGAP26 (Rho GTPase activating protein 26)
- ARID4B (AT-rich interaction domain 4B)
- BAG3 (BAG cochaperone 3)
- BCAR3 (BCAR3 adaptor protein, NSP family member)
- CD55 (CD55 molecule (Cromer blood group))
- CDH3 (cadherin 3)
- CDK5R1 (cyclin dependent kinase 5 regulatory subunit 1)
- CEND1 (cell cycle exit and neuronal differentiation 1)
- CERK (ceramide kinase)
- CHAC1 (ChaC glutathione specific gamma-glutamylcyclotransferase 1)
- COL4A3 (collagen type IV alpha 3 chain)
- CSF3R (colony stimulating factor 3 receptor)
- CTSE (cathepsin E)
- DEFB1 (defensin beta 1)
- EIF5 (eukaryotic translation initiation factor 5)
- FBXO24 (F-box protein 24)
- HHLA1 (HHLA1 neighbor of OC90)
- HNRNPA3 (heterogeneous nuclear ribonucleoprotein A3)
- HNRNPH2 (heterogeneous nuclear ribonucleoprotein H2)
- HUS1 (HUS1 checkpoint clamp component)
- IFT122 (intraflagellar transport 122)
- IGF1R (insulin like growth factor 1 receptor)
- INO80B (INO80 complex subunit B)
- INTS9 (integrator complex subunit 9)
- ITGA2B (integrin subunit alpha 2b)
- ITGB1BP1 (integrin subunit beta 1 binding protein 1)
- JAG2 (jagged canonical Notch ligand 2)
- JMJD7 (jumonji domain containing 7)
- KCNJ12 (potassium inwardly rectifying channel subfamily J member 12)
- KNG1 (kininogen 1)
- KPNB1 (karyopherin subunit beta 1)
- LOX (lysyl oxidase)
- MAP2K2 (mitogen-activated protein kinase kinase 2)
- MARS1 (methionyl-tRNA synthetase 1)
- MLEC (malectin)
- MPP3 (MAGUK p55 scaffold protein 3)
- MT1G (metallothionein 1G)
- MTMR7 (myotubularin related protein 7)
- NBR1 (NBR1 autophagy cargo receptor)
- NCK1 (NCK adaptor protein 1)
- NCR1 (natural cytotoxicity triggering receptor 1)
- NCR3 (natural cytotoxicity triggering receptor 3)
- NPHS1 (NPHS1 adhesion molecule, nephrin)
- NPHS2 (NPHS2 stomatin family member, podocin)
- OTOF (otoferlin)
- PATJ (PATJ crumbs cell polarity complex component)
- PDGFRA (platelet derived growth factor receptor alpha)
- PGAM1 (phosphoglycerate mutase 1)
- PMS2P5 (PMS1 homolog 2, mismatch repair system component pseudogene 5)
- POLR2I (RNA polymerase II subunit I)
- PPAN (peter pan homolog)
- RELB (RELB proto-oncogene, NF-kB subunit)
- RETSAT (retinol saturase)
- RPL3 (ribosomal protein L3)
- RPS6KB1 (ribosomal protein S6 kinase B1)
- SULT1E1 (sulfotransferase family 1E member 1)
- SYNRG (synergin gamma)
- TALDO1 (transaldolase 1)
- TANC2 (tetratricopeptide repeat, ankyrin repeat and coiled-coil containing 2)
- TG (thyroglobulin)
- TGM1 (transglutaminase 1)
- UBR7 (ubiquitin protein ligase E3 component n-recognin 7)
- ULK2 (unc-51 like autophagy activating kinase 2)
- WASHC3 (WASH complex subunit 3)
- ZNF365 (zinc finger protein 365)

Down-regulated or lower (31):
PARP2 DOK4 UBE2J1 BRD4 OGFRL1 ATRX HADHB DKK3 DRD1 ATP2B4 ARID5B CEP83 LINC01565 ADCK2 RAE1 CHRNA3 EHMT1 C11orf71 ASS1 ERG XBP1 KLF3-AS1 DNAJC4 CENPS AKT3
CCHCR1 SLC25A16 ARHGAP35 ADSL CREM ARFRP1

Set: CPC005 A549 6H-tianeptine-10.0
